# CyPPA

Organism: Homo sapiens
Source: Enrichr library Proteomics Drug Atlas 2023
Set type: proteins whose abundance changes after treatment with a compound
Resource: https://www.nature.com/articles/s41587-022-01539-0

Up-regulated or higher (145):
- ANK2 (ankyrin 2)
- DUSP4 (dual specificity phosphatase 4)
- PCK2 (phosphoenolpyruvate carboxykinase 2, mitochondrial)
- MRPL27 (mitochondrial ribosomal protein L27)
- ISL2 (ISL LIM homeobox 2)
- ALPK1 (alpha kinase 1)
- ISCA2 (iron-sulfur cluster assembly 2)
- DUSP5 (dual specificity phosphatase 5)
- KDM4D (lysine demethylase 4D)
- SLC12A4 (solute carrier family 12 member 4)
- GDF15 (growth differentiation factor 15)
- CYP4F11 (cytochrome P450 family 4 subfamily F member 11)
- AKNA (AT-hook transcription factor)
- SESN2 (sestrin 2)
- RFXAP (regulatory factor X associated protein)
- ARG2 (arginase 2)
- EEF1A1 (eukaryotic translation elongation factor 1 alpha 1)
- ALAS1 (5'-aminolevulinate synthase 1)
- KIAA1210 (KIAA1210)
- CASP10 (caspase 10)
- PPARD (peroxisome proliferator activated receptor delta)
- BTBD7 (BTB domain containing 7)
- CHAC1 (ChaC glutathione specific gamma-glutamylcyclotransferase 1)
- GRPEL2 (GrpE like 2, mitochondrial)
- CDPF1 (cysteine rich DPF motif domain containing 1)
- UPP1 (uridine phosphorylase 1)
- IFRD1 (interferon related developmental regulator 1)
- MYT1L (myelin transcription factor 1 like)
- COQ7 (coenzyme Q7, hydroxylase)
- MBTPS1 (membrane bound transcription factor peptidase, site 1)
- OSGIN1 (oxidative stress induced growth inhibitor 1)
- GNAZ (G protein subunit alpha z)
- USP19 (ubiquitin specific peptidase 19)
- ANTXR2 (ANTXR cell adhesion molecule 2)
- MAP2K5 (mitogen-activated protein kinase kinase 5)
- MYL3 (myosin light chain 3)
- KLHL5 (kelch like family member 5)
- PMFBP1 (polyamine modulated factor 1 binding protein 1)
- ZNF623 (zinc finger protein 623)
- PDSS1 (decaprenyl diphosphate synthase subunit 1)
- VTN (vitronectin)
- PALM3 (paralemmin 3)
- LYPD3 (LY6/PLAUR domain containing 3)
- FOSL1 (FOS like 1, AP-1 transcription factor subunit)
- FN1 (fibronectin 1)
- F13A1 (coagulation factor XIII A chain)
- HBA1 (hemoglobin subunit alpha 1)
- CPN1 (carboxypeptidase N subunit 1)
- CUBN (cubilin)
- RNASEH1 (ribonuclease H1)
- MYH13 (myosin heavy chain 13)
- SLC11A2 (solute carrier family 11 member 2)
- SERPINB8 (serpin family B member 8)
- VIM (vimentin)
- RBMXL2 (RBMX like 2)
- IGFN1 (immunoglobulin like and fibronectin type III domain containing 1)
- WDR19 (WD repeat domain 19)
- BCAR3 (BCAR3 adaptor protein, NSP family member)
- PDCD4 (programmed cell death 4)
- STMN1 (stathmin 1)
- C1QBP (complement C1q binding protein)
- NAV3 (neuron navigator 3)
- CNTRL (centriolin)
- SYNE3 (spectrin repeat containing nuclear envelope family member 3)
- TRIB3 (tribbles pseudokinase 3)
- KCTD12 (potassium channel tetramerization domain containing 12)
- TMEM39A (transmembrane protein 39A)
- NAV2 (neuron navigator 2)
- AURKAIP1 (aurora kinase A interacting protein 1)
- RHBDD1 (rhomboid domain containing 1)
- PIWIL2 (piwi like RNA-mediated gene silencing 2)
- PPP4R4 (protein phosphatase 4 regulatory subunit 4)
- TNNC2 (troponin C2, fast skeletal type)
- VPS13A (vacuolar protein sorting 13 homolog A)
- CEBPB (CCAAT enhancer binding protein beta)
- SERPINE1 (serpin family E member 1)
- MAFF (MAF bZIP transcription factor F)
- LAMC2 (laminin subunit gamma 2)
- NT5E (5'-nucleotidase ecto)
- PET100 (PET100 cytochrome c oxidase chaperone)
- RNF41 (ring finger protein 41)
- ZNF485 (zinc finger protein 485)
- FABP6 (fatty acid binding protein 6)
- SAMD12 (sterile alpha motif domain containing 12)
- ARHGAP31 (Rho GTPase activating protein 31)
- LAMB3 (laminin subunit beta 3)
- ZNF200 (zinc finger protein 200)
- CD55 (CD55 molecule (Cromer blood group))
- PLIN2 (perilipin 2)
- SLC6A6 (solute carrier family 6 member 6)
- PRF1 (perforin 1)
- ZNF384 (zinc finger protein 384)
- JUN (Jun proto-oncogene, AP-1 transcription factor subunit)
- SLC25A39 (solute carrier family 25 member 39)
- CCN2 (cellular communication network factor 2)
- DESI2 (desumoylating isopeptidase 2)
- MRPL2 (mitochondrial ribosomal protein L2)
- ZC3H6 (zinc finger CCCH-type containing 6)
- CTSC (cathepsin C)
- ZEB1 (zinc finger E-box binding homeobox 1)
- TIMP3 (TIMP metallopeptidase inhibitor 3)
- TPM4 (tropomyosin 4)
- BLOC1S5 (biogenesis of lysosomal organelles complex 1 subunit 5)
- CORO2B (coronin 2B)
- FGB (fibrinogen beta chain)
- WWC3 (WWC family member 3)
- FGA (fibrinogen alpha chain)
- SLC1A4 (solute carrier family 1 member 4)
- VGF (VGF nerve growth factor inducible)
- PGBD2 (piggyBac transposable element derived 2)
- ZNF711 (ZFX family zinc finger ZNF711)
- FBXL15 (F-box and leucine rich repeat protein 15)
- TACSTD2 (tumor associated calcium signal transducer 2)
- CDA (cytidine deaminase)
- APOE (apolipoprotein E)
- MRPL44 (mitochondrial ribosomal protein L44)
- TJAP1 (tight junction associated protein 1)
- MRPL18 (mitochondrial ribosomal protein L18)
- SLFN5 (schlafen family member 5)
- MRPL47 (mitochondrial ribosomal protein L47)
- ZBED8L (ZBED8 like)
- GPT2 (glutamic--pyruvic transaminase 2)
- RFNG (RFNG O-fucosylpeptide 3-beta-N-acetylglucosaminyltransferase)
- NR1D2 (nuclear receptor subfamily 1 group D member 2)
- GAS6 (growth arrest specific 6)
- SIPA1L2 (signal induced proliferation associated 1 like 2)
- TTC27 (tetratricopeptide repeat domain 27)
- ACTBL2 (actin beta like 2)
- ULBP1 (UL16 binding protein 1)
- ELL2 (elongation factor for RNA polymerase II 2)
- PLAUR (plasminogen activator, urokinase receptor)
- SLC7A11 (solute carrier family 7 member 11)
- ATP13A2 (ATPase cation transporting 13A2)
- PLAU (plasminogen activator, urokinase)
- MRPL38 (mitochondrial ribosomal protein L38)
- ATE1 (arginyltransferase 1)
- ZNF558 (zinc finger protein 558)
- NIBAN1 (niban apoptosis regulator 1)
- MLLT6 (MLLT6, PHD finger containing)
- NFIB (nuclear factor I B)
- ETS1 (ETS proto-oncogene 1, transcription factor)
- MRPL35 (mitochondrial ribosomal protein L35)
- QSOX1 (quiescin sulfhydryl oxidase 1)
- ZNF445 (zinc finger protein 445)
- ZFP36L1 (ZFP36 like 1 zinc finger CCCH-type)

Down-regulated or lower (145):
- TTBK2 (tau tubulin kinase 2)
- PPAT (phosphoribosyl pyrophosphate amidotransferase)
- ZNF814 (zinc finger protein 814)
- HTATIP2 (HIV-1 Tat interactive protein 2)
- NFE2L3 (NFE2 like bZIP transcription factor 3)
- GDPGP1 (GDP-D-glucose phosphorylase 1)
- TCF3 (transcription factor 3)
- PTPN14 (protein tyrosine phosphatase non-receptor type 14)
- CISD3 (CDGSH iron sulfur domain 3)
- XBP1 (X-box binding protein 1)
- METTL17 (methyltransferase like 17)
- NDUFA2 (NADH:ubiquinone oxidoreductase subunit A2)
- NUBP1 (NUBP iron-sulfur cluster assembly factor 1, cytosolic)
- USP37 (ubiquitin specific peptidase 37)
- SNX17 (sorting nexin 17)
- UBE2G2 (ubiquitin conjugating enzyme E2 G2)
- CDK5RAP1 (CDK5RAP1 mitochondrial tRNA methylthiotransferase)
- HOXB7 (homeobox B7)
- NDUFV3 (NADH:ubiquinone oxidoreductase subunit V3)
- NTHL1 (nth like DNA glycosylase 1)
- PSRC1 (proline and serine rich coiled-coil 1)
- HMGCR (3-hydroxy-3-methylglutaryl-CoA reductase)
- SDHA (succinate dehydrogenase complex flavoprotein subunit A)
- TBC1D16 (TBC1 domain family member 16)
- TRIB1 (tribbles pseudokinase 1)
- NOS1 (nitric oxide synthase 1)
- NARF (nuclear prelamin A recognition factor)
- TP73 (tumor protein p73)
- EPB41L5 (erythrocyte membrane protein band 4.1 like 5)
- DOHH (deoxyhypusine hydroxylase)
- CEP55 (centrosomal protein 55)
- PLEKHG2 (pleckstrin homology and RhoGEF domain containing G2)
- NDUFA12 (NADH:ubiquinone oxidoreductase subunit A12)
- DNAH5 (dynein axonemal heavy chain 5)
- IL6ST (interleukin 6 cytokine family signal transducer)
- CIAO3 (cytosolic iron-sulfur assembly component 3)
- MUTYH (mutY DNA glycosylase)
- TMEM131L (transmembrane 131 like)
- SHQ1 (SHQ1, H/ACA ribonucleoprotein assembly factor)
- DXO (decapping exoribonuclease)
- AGAP2 (ArfGAP with GTPase domain, ankyrin repeat and PH domain 2)
- NDUFS1 (NADH:ubiquinone oxidoreductase core subunit S1)
- TMEM9 (transmembrane protein 9)
- ALKBH6 (alkB homolog 6, nucleotide demethylase)
- NDUFS5 (NADH:ubiquinone oxidoreductase subunit S5)
- NDUFC2 (NADH:ubiquinone oxidoreductase subunit C2)
- HIF1A (hypoxia inducible factor 1 subunit alpha)
- PFKFB4 (6-phosphofructo-2-kinase/fructose-2,6-biphosphatase 4)
- NDUFS7 (NADH:ubiquinone oxidoreductase core subunit S7)
- ITGB1BP1 (integrin subunit beta 1 binding protein 1)
- MTFR2 (mitochondrial fission regulator 2)
- RTN4RL2 (reticulon 4 receptor like 2)
- CDC25B (cell division cycle 25B)
- UCK1 (uridine-cytidine kinase 1)
- TULP3 (TUB like protein 3)
- ALDH2 (aldehyde dehydrogenase 2 family member)
- NDUFS8 (NADH:ubiquinone oxidoreductase core subunit S8)
- VWA1 (von Willebrand factor A domain containing 1)
- DENND5A (DENN domain containing 5A)
- RSAD1 (radical S-adenosyl methionine domain containing 1)
- MTERF1 (mitochondrial transcription termination factor 1)
- KCTD5 (potassium channel tetramerization domain containing 5)
- SNTA1 (syntrophin alpha 1)
- HMGCS1 (3-hydroxy-3-methylglutaryl-CoA synthase 1)
- NDUFA3 (NADH:ubiquinone oxidoreductase subunit A3)
- PTGS1 (prostaglandin-endoperoxide synthase 1)
- PDE4B (phosphodiesterase 4B)
- NDUFA13 (NADH:ubiquinone oxidoreductase subunit A13)
- SAPCD2 (suppressor APC domain containing 2)
- SDHB (succinate dehydrogenase complex iron sulfur subunit B)
- NDUFAB1 (NADH:ubiquinone oxidoreductase subunit AB1)
- DERPC (DERPC proline and glycine rich nuclear protein)
- FAR1 (fatty acyl-CoA reductase 1)
- SEC14L1 (SEC14 like lipid binding 1)
- SDHC (succinate dehydrogenase complex subunit C)
- THEMIS2 (thymocyte selection associated family member 2)
- MSRB2 (methionine sulfoxide reductase B2)
- SEMA4G (semaphorin 4G)
- ALOXE3 (arachidonate epidermal lipoxygenase 3)
- ZNHIT3 (zinc finger HIT-type containing 3)
- ASB8 (ankyrin repeat and SOCS box containing 8)
- D2HGDH (D-2-hydroxyglutarate dehydrogenase)
- GLUL (glutamate-ammonia ligase)
- MKX (mohawk homeobox)
- HOXA7 (homeobox A7)
- KITLG (KIT ligand)
- ETFDH (electron transfer flavoprotein dehydrogenase)
- DDX11 (DEAD/H-box helicase 11)
- PRXL2C (peroxiredoxin like 2C)
- ANTKMT (adenine nucleotide translocase lysine methyltransferase)
- BRIP1 (BRCA1 interacting DNA helicase 1)
- ZNF714 (zinc finger protein 714)
- ARID5B (AT-rich interaction domain 5B)
- ZNF268 (zinc finger protein 268)
- SCD (stearoyl-CoA desaturase)
- TMEM51 (transmembrane protein 51)
- ANKRD36 (ankyrin repeat domain 36)
- HEMK1 (HemK methyltransferase 1, mitochondrial release factors N(5)-glutamine)
- BCOR (BCL6 corepressor)
- GCH1 (GTP cyclohydrolase 1)
- MRFAP1 (Morf4 family associated protein 1)
- CCNDBP1 (cyclin D1 binding protein 1)
- PPTC7 (protein phosphatase targeting COQ7)
- PLD1 (phospholipase D1)
- PRORP (protein only RNase P catalytic subunit)
- GPRC5B (G protein-coupled receptor class C group 5 member B)
- TENT5A (terminal nucleotidyltransferase 5A)
- ALDH5A1 (aldehyde dehydrogenase 5 family member A1)
- CISD1 (CDGSH iron sulfur domain 1)
- ARHGEF35 (Rho guanine nucleotide exchange factor 35)
- MSX2 (msh homeobox 2)
- KDM3A (lysine demethylase 3A)
- TRAF4 (TNF receptor associated factor 4)
- UCK2 (uridine-cytidine kinase 2)
- LRRC58 (leucine rich repeat containing 58)
- SOX4 (SRY-box transcription factor 4)
- CCDC170 (coiled-coil domain containing 170)
- PCLAF (PCNA clamp associated factor)
- GMNN (geminin DNA replication inhibitor)
- HERC3 (HECT and RLD domain containing E3 ubiquitin protein ligase 3)
- UHMK1 (U2AF homology motif kinase 1)
- NDUFS4 (NADH:ubiquinone oxidoreductase subunit S4)
- ODC1 (ornithine decarboxylase 1)
- KDM4B (lysine demethylase 4B)
- MARCHF7 (membrane associated ring-CH-type finger 7)
- NDUFA7 (NADH:ubiquinone oxidoreductase subunit A7)
- SGK3 (serum/glucocorticoid regulated kinase family member 3)
- CLSPN (claspin)
- GCAT (glycine C-acetyltransferase)
- PHF1 (PHD finger protein 1)
- FBXO5 (F-box protein 5)
- ALDH1B1 (aldehyde dehydrogenase 1 family member B1)
- BPTF (bromodomain PHD finger transcription factor)
- COX19 (cytochrome c oxidase assembly factor COX19)
- PTOV1 (PTOV1 extended AT-hook containing adaptor protein)
- HELLS (helicase, lymphoid specific)
- PITX1 (paired like homeodomain 1)
- CCND1 (cyclin D1)
- LIAS (lipoic acid synthetase)
- TOB1 (transducer of ERBB2, 1)
- CDC6 (cell division cycle 6)
- SYT17 (synaptotagmin 17)
- NSUN3 (NOP2/Sun RNA methyltransferase 3)
- EID2 (EP300 interacting inhibitor of differentiation 2)
- ARL6IP1 (ARL6 interacting reticulophagy regulator 1)
